# Ampicillin-2000 mg/kg in CMC-Rat-Kidney-1d

Organism: Rattus norvegicus
Source: Enrichr library DrugMatrix
Set type: genes differentially expressed in rat or human cells and tissues after a compound
Resource: https://ntp.niehs.nih.gov/drugmatrix/

Up-regulated or higher (298):
Abcb6, Abcc4, Acads, Adamts1, Add3, Adora3, Akap12, Akap17a, Akr1a1, Akr7a3, Akt1, Ankrd13c, Anxa1, Arl8b, Arpin, Atp13a1, Atp1b1, Atp2b1, Atp6v0b, Atrnl1, Babam2, Banf1, Baz1b, Bola1, Bud31,
C13h1orf115, C1qb, C1qc, Capn15, Cd74, Cdhr5, Cfl1, Chchd3, Chkb, Cib1, Cic, Cln6, Clta, Clu, Cnot10, Cnppd1, Cog2, Col6a3, Comtd1, Cope, Cops4, Cops6, Cryab, Csrp1, Ctnnbl1,
Ctsd, Ctsf, Ctsl, Cxxc5, Dcxr, Ddx1, Ddx24, Decr1, Diaph1, Dnajc15, Dnajc9, Dnlz, Dnpep, Dohh, Dus1l, Dusp11, Dync1i2, Dync1li2, Dynll2, Dyrk2, Echdc2, Eef1b2, Eef2, Eif2s1, Eif3g,
Eif4a1, Eif4e2, Emc10, Esd, Espn, Etf1, Etfb, Exosc5, Ezr, Fahd2a, Fbxo9, Fbxw5, Fgf9, Flna, Fmnl3, Furin, Fxyd2, Gars1, Gda, Glmp, Glod5, Glul, Gpat4, Gpnmb, Gpr21,
Gpx2, Gstp1, Haao, Havcr1, Hdac1, Hexa, Hk1, Hmg20b, Hmga2, Hmgn1, Hnrnpm, Hrg, Hspa8, Inhbe, Ip6k1, Irak1, Itpa, Kars1, Kcna2, Kdelr1, Khk, Kifap3, Krt7, L3mbtl2, Lamp1,
Lamtor2, Laptm4b, Larp4b, Lcn2, Ldhal1, Lgals3bp, Lhpp, LOC364802, LOC682217, Lsm5, Ltbp4, Med1, Med25, Mgp, Micos10, Mif, Mpnd, Mpp1, Mrpl11, Mrpl16, Mrpl28, Mrpl43, Mrps12, Mrps18a, Mrps25,
Mrps33, Mrps35, Mxd4, Myh9, Nap1l1, Nat8f3, Ncln, Ncoa1, Ndufa5, Nek9, Nfib, Nlgn2, Nme2, Nop53, Npm1, Nptxr, Nsun2, Nudt16l1, Oplah, Os9, Osgin1, Oxa1l, Pabir1, Pacc1, Pan3,
Papss1, Park7, Pfdn1, Pitpnb, Plbd2, Plcg1, Plec, Plpp2, Pmpca, Pop5, Popdc2, Prelid1, Psma4, Psmb10, Psmb7, Psmc2, Psmc4, Psmd2, Psmd4, Psme1, Psme2, Ptpa, Ptprj, Rab11a, Rab11fip5,
Rab24, Rab5if, Rack1, Rbbp6, Rbbp7, Rbis, Rbm3, Rbp1, Rexo2, RGD1563521, Rnaset2, Rnf10, Rpl10, Rpl10a, Rpl12, Rpl23, Rpl29, Rpl39, Rpl6, Rps11, Rps15, Rps19, Rps6, Rps8, Rpsa,
Rrp7a, Sars1, Sdf4, Serbp1, Serpina3n, Sf3b2, Sfpq, Slc17a5, Slc22a1, Slc34a2, Slc6a8, Snrpel1, Son, Spats2, Spp1, Sptlc1, Ssr2, Stmn1, Tacr1, Tagln, Tagln2, Taldo1, Tarbp2, Tardbp, Tatdn2,
Tcp1, Thap3, Timm13, Tln1, Tmed9, Tmem134, Tmem147, Tmem214, Tmem252, Tmem256, Tmem38a, Tnfrsf12a, Tnfsf12, Tns1, Tpm2, Trappc1, Trim27, Trim28, Triobp, Tsc22d1, Tsc22d4, Tsen34, Tst, Ttc1, Tubb4b,
Tubb5, Tyrobp, Uap1l1, Uba2, Ubl3, Ubl4a, Ubr4, Ubxn6, Ugdh, Unc45a, Uqcrh, Urod, Use1, Usp5, Vps51, Wbp2, Wdr12, Wdr18, Xpo1, Ythdf1, Ywhah, Zdhhc16, Zfand6

Down-regulated or lower (302):
Aadat, Abhd14b, Abhd17c, Acadl, Acadm, Acat1, Acox1, Acsm2, Acss2, Acy1, Adi1, Auh, Agxt2, Ak3, Akr1b1, Aldh6a1, Amacr, Anp32e, Anpep, Apcs, Araf, Arf4, Aspa, Atp5f1a, Atp5f1c,
Atp5mc1, Atp5mc2, Atp5mc3, Atp5pb, Atp5po, Atp6ap2, Atp6v1a, Atp6v1c1, Bkgd, Bola3, Bpnt1, Bri3, Btbd1, C1h11orf58, Calb1, Calm2, Cbr4, Ccdc47, Ccni, Cd63, Cdc42, Cdc50a, Cdo1, Cela1, Ces1c,
Chpt1, Ciao2a, Ciapin1, Cisd1, Clp1, Clpx, Cltc, Cltrn, Cmbl, Cnn3, Coa5, Comt, Cops9, Cox5a, Cox7b, Cp, Cpeb4, Crtap, Crym, Cth, Cxcl12, Cyb5a, Cyb5b, Cycs, Cyp2e1,
Cyp4a8, Dcn, Ddc, Defb1, Degs1, Dek, Dhtkd1, Dio1, Dpp4, Dpys, Dstn, Dusp7, Echs1, Eci3, Egf, Ehd1, Ehhadh, Enpep, Epcam, Eps8, Etnk1, Faap24, Fah, Fahd1, Fbln5,
Fbp1, Fbxl5, Fh, Fmc1, Fmo1, Fmo3, Fth1, G0s2, G6pc1, Galnt11, Gamt, Gatm, Gbe1, Gclc, Gclm, Ggh, Gk, Gnpnat1, Gprc5c, Gpx3, Grhpr, Gsta2, Gsta3, Gstt3, H1f0,
Hacl1, Hadhb, Hao2, Hbs1l, Herpud1, Hibadh, Hnmt, Hoga1, Hsbp1, Hsd11b2, Hspe1, Iah1, Id2, Idh3g, Igfbp3, Igfbp5, Igsf11, Inmt, Itm2c, Ivns1abp, Kiaa1191, Pnp, Lactb2, Lamp2, Lamtor1,
Lamtor3, Ldha, Ldhb, Ldhd, Lmbrd1, LOC103690178, LOC494529, LOC685548, LOC690109, Lrp2, Lrpap1, Ltap1, Luc7l2, Lypla1, Manba, Map4k3, Mat2b, Mcee, Mdh2, Me1, Mgst1, Mpc1, Mrfap1, Mrpl15, Mrpl17,
Mrpl53, Mrps7, Mtarc2, Mtch2, Nap1l4, Ncbp1, Ndfip1, Ndrg1, Ndufa3, Ndufaf8, Ndufb11, Ndufb7, Ndufb8, Ndufs2, Ndufs7, Ndufv2, Nek7, Nipsnap1, Nit1, Nit2, Nlrp6, Nnt, Nrep, Nudt4, Nudt7,
Osbpl9, Pah, Pccb, Pck1, Pdk2, Pecr, Pfdn5, Pgam1, Pgrmc1, Plau, Plekhb2, Pnrc1, Pole4, Ppp1cc, Prdx1, Prdx2, Prph, Psma6, Psph, Pts, Pttg1ip, Pxmp4, Pyroxd2, Rab29, Retsat,
RGD1561181, RGD1564906, RGD1565157, RGD1565889, Rheb, Rida, Rnf5, Rps17, Rps20, Rraga, RT1-Da, S100a4, Sar1b, Scoc, Sdhd, Selenof, Selenop, Serf2, Serp1, Sert1, Slc22a12, Slc22a5, Slc25a3, Slc25a30, Slc25a36,
Slc27a2, Slc37a4, Slc3a1, Slc4a4, Slco1a1, Slco1a8, Smad5, Smpd1, Snx3, Snx5, Snx6, Sod1, Sostdc1, Spp2, Sptbn1, Srsf5, Stmp1, Stradb, Stt3b, Sub1, Suclg1, Sult1c2a, Swi5, Tbca, Tceal9,
Tff3, Thada, Thap4, Thnsl2, Timm23, Tmbim6, Tmed2, Tmed7, Tmem126a, Tmem14c, Tmem205, Tmem50a, Tprg1l, Tpt1, Txn1, Txndc12, Txnip, Ugp2, Umod, Upb1, Uqcrc2, Uso1, Vdac2, Vps29, Wdfy1,
Wsb2, Yipf5
